CPC009 VCAP 6H-BRD-K90705745-10.0
Homo sapiens, Enrichr library LINCS L1000 Chem Pert

Set type: genes differentially expressed after treatment with a drug or compound
Resource: https://clue.io/

Up-regulated or higher (19):
- AAGAB (alpha and gamma adaptin binding protein)
- ANGEL2 (angel homolog 2)
- BCAR3 (BCAR3 adaptor protein, NSP family member)
- BEND5 (BEN domain containing 5)
- BTN3A3 (butyrophilin subfamily 3 member A3)
- CDC14A (cell division cycle 14A)
- CDK10 (cyclin dependent kinase 10)
- CEP57 (centrosomal protein 57)
- CNNM3 (cyclin and CBS domain divalent metal cation transport mediator 3)
- CYP51A1 (cytochrome P450 family 51 subfamily A member 1)
- ECEL1 (endothelin converting enzyme like 1)
- ITGB3 (integrin subunit beta 3)
- LINC00588 (long independently transcribed non-coding RNA 588)
- PARD3 (par-3 family cell polarity regulator)
- PATJ (PATJ crumbs cell polarity complex component)
- PTK2B (protein tyrosine kinase 2 beta)
- RC3H2 (ring finger and CCCH-type domains 2)
- SLC14A2 (solute carrier family 14 member 2)
- ZNF10 (zinc finger protein 10)

Down-regulated or lower (19):
ABCE1, ADAM20, ADCK2, ANKRD2, ATG9A, CCDC91, CD81, CNOT8, CXXC1, DCAF11, DHRS2, DLEC1, GM2A, GULP1, ITGB5, ITGB6, NAV2, TFDP1, ZNF862
